Organism: Homo sapiens
Source: Enrichr library LINCS L1000 Chem Pert
Set type: genes differentially expressed after treatment with a drug or compound
Resource: https://clue.io/

Up-regulated or higher (33):
- ANK3 (ankyrin 3)
- ARID5B (AT-rich interaction domain 5B)
- BASP1 (brain abundant membrane attached signal protein 1)
- BLNK (B cell linker)
- CD9 (CD9 molecule)
- CHIC2 (cysteine rich hydrophobic domain 2)
- CTDSP2 (CTD small phosphatase 2)
- CX3CR1 (C-X3-C motif chemokine receptor 1)
- EGR1 (early growth response 1)
- ETNPPL (ethanolamine-phosphate phospho-lyase)
- FOXG1 (forkhead box G1)
- GJA1 (gap junction protein alpha 1)
- GPRC5A (G protein-coupled receptor class C group 5 member A)
- HBP1 (HMG-box transcription factor 1)
- ICAM1 (intercellular adhesion molecule 1)
- IGF1R (insulin like growth factor 1 receptor)
- IGL (immunoglobulin lambda locus)
- KCNN4 (potassium calcium-activated channel subfamily N member 4)
- KLHL21 (kelch like family member 21)
- KRT17 (keratin 17)
- LTF (lactotransferrin)
- MAFF (MAF bZIP transcription factor F)
- NEDD4L (NEDD4 like E3 ubiquitin protein ligase)
- NEFL (neurofilament light chain)
- S100P (S100 calcium binding protein P)
- SCGB2A2 (secretoglobin family 2A member 2)
- SERPINA3 (serpin family A member 3)
- SRD5A1 (steroid 5 alpha-reductase 1)
- TCIM (transcriptional and immune response regulator)
- TFPI (tissue factor pathway inhibitor)
- TNFAIP6 (TNF alpha induced protein 6)
- TPD52L1 (TPD52 like 1)
- VNN1 (vanin 1)

Down-regulated or lower (34):
RPS21, TFRC, NETO2, IARS2, MAP7, LSM5, CTSZ, KIFBP, AREG, TRIB3, RRS1, DDIT4, CKS2, PDZK1IP1, HSPA1A, CCL21, MYH10, LAPTM4B, G3BP1, CDC25A, NDN, MRPS16, ADRA2A, ID1, CASP10,
YTHDF1, ANPEP, FGFR3, KPNA2, HPGD, MSMO1, SLC30A1, UTP3, PTGDS

Gene set: LJP006 HME1 3H-AZD-8055-0.12
